Gene list: LJP008 A375 24H-AGK-2-0.37
Species: Homo sapiens
Database: Enrichr library LINCS L1000 Chem Pert
Set type: genes differentially expressed after treatment with a drug or compound
Resource: https://clue.io/

Up-regulated or higher (41):
ABCA8, AMIGO2, BCHE, CEACAM5, CEACAM6, CLC, CX3CR1, DDAH1, EFEMP1, EZR, F3, G0S2, GLUL, GPX2, HOPX, IFI27, IFI6, IFIT1, IFITM1, IGF2BP3, ISG15, MFAP5, MS4A1, MYH11, NGRN,
NT5E, OAS1, PLAC8, PSD3, RGS2, S100A8, S100A9, S100P, SLC46A3, SORL1, TFF1, TFF3, TNS1, TSPAN8, UCHL1, ZBTB18

Down-regulated or lower (29):
- HLA-DPA1 (major histocompatibility complex, class II, DP alpha 1)
- TBX3 (T-box transcription factor 3)
- CXADR (CXADR cell adhesion molecule)
- ERBB3 (erb-b2 receptor tyrosine kinase 3)
- PERP (p53 apoptosis effector related to PMP22)
- SFRP1 (secreted frizzled related protein 1)
- KAZN (kazrin, periplakin interacting protein)
- ITGA6 (integrin subunit alpha 6)
- RFX5 (regulatory factor X5)
- LPAR6 (lysophosphatidic acid receptor 6)
- HLA-DMA (major histocompatibility complex, class II, DM alpha)
- SDC2 (syndecan 2)
- COL13A1 (collagen type XIII alpha 1 chain)
- ADD3 (adducin 3)
- KRT14 (keratin 14)
- NXN (nucleoredoxin)
- TM4SF1 (transmembrane 4 L six family member 1)
- CD74 (CD74 molecule)
- TNFRSF21 (TNF receptor superfamily member 21)
- PLPP3 (phospholipid phosphatase 3)
- NID1 (nidogen 1)
- PLCB1 (phospholipase C beta 1)
- CEMIP2 (cell migration inducing hyaluronidase 2)
- DSP (desmoplakin)
- ARHGEF3 (Rho guanine nucleotide exchange factor 3)
- MAN1A1 (mannosidase alpha class 1A member 1)
- TNFSF10 (TNF superfamily member 10)
- ID1 (inhibitor of DNA binding 1)
- LOC100505650
